# Metatinib

Organism: Homo sapiens
Source: Enrichr library LINCS L1000 Chem Pert Consensus Sigs
Set type: genes differentially expressed after treatment with a drug or compound
Resource: https://maayanlab.cloud/sigcom-lincs/#/Download

Up-regulated or higher (248):
CARD10, KDM5D, MPDZ, SHLD2, RBM26, LY6E, HOXB6, MCM3, SLIT2, ADGRL2, ABCA8, QKI, ACLY, DEPP1, FRZB, CDC20, TFPI2, PXDN, LAMA4, ANO1, EFEMP1, PDGFD, EIF1AY, MKRN1, BICC1,
LPAR1, NR2F1, SFRP1, ABCG2, GPM6B, CDC25A, OGN, PLTP, TIMP4, TM4SF4, PRKD2, DCLK1, DPP4, SPON1, L1TD1, CTSZ, KLK6, MYH11, ABCC3, SYNM, ADIRF, NANOG, SLC75A1, AKAP8, IGF1,
SMARCC2, MATN2, SLC20A1, LAP3, TMPRSS3, ARFGEF1, CFD, MMP2, SSPN, SERPING1, MGLL, LAMP5, SPINK1, SETBP1, CAPRIN2, SLC30A1, CHRDL1, NOLC1, RARRES2, SLC16A4, FOXM1, GAS1, CHD4, CASP2, GALNT14,
PLN, EEF1D, HOXC4, BOP1, TIMP1, MGP, KLK10, ANKRD11, ASS1, WWTR1, DDX21, RBM34, PNMA2, MCM7, HEATR1, PDZD2, CPM, LGR4, PSAT1, MFAP4, TPM2, SRRT, PLEKHA5, GAPDH, RBM6,
CXCL14, NOP56, RBPMS, HELLS, AEBP1, IFI44L, ATP1A2, FGFR1, EIF5B, PPL, GALNT11, PNMA8A, PLCB3, CD320, TMEM100, LRIG1, EXOSC10, TFPI, TRIM9, COLEC12, SERPINB2, PLAAT3, FSTL1, NXN, CCN3,
TAF1D, HOXB2, MAT2A, STON1, C1R, TULP3, PROCR, HTRA1, ANGPTL4, WNK1, MAOB, PDGFRL, C2CD5, TGFBR3, NPY1R, BNC2, CDH6, ITSN1, WASHC4, LRP8, AGAP1, PPARG, SFRP4, PTGDS, PRSS3,
RPL10, NNMT, HOXB7, PLA1A, HOXC10, PTGIS, SVEP1, TACC1, SYNPO, PUF60, HSPB8, SLC2A6, SLURP1, POLR3G, ZFP36L1, SLC35F2, CD40, PNN, ADH1B, ITIH5, EMP1, TARP, TBL1X, NUP85, MET,
LPCAT1, ENPEP, DOCK4, MMP7, PIK3C2B, ATG3, OLFML3, HNRNPA1, F13A1, ZFHX4, IDE, ANK2, CNOT4, BST2, ADA, HMGB1, HSPA8, THOC2, TNFAIP6, FBXW12, ADAR, AHR, SLC16A1, TNFRSF1A, ESR1,
RBM25, MYOF, CCT2, AHNAK2, FOXJ3, DNAJA3, UBR4, AKAP12, SLC24A3, ANPEP, GUSB, COL5A2, PNP, SORL1, FUT1, NOTCH2NLA, HOXA11, STK32B, HOXC6, GLDC, PCSK5, TGFBR2, SUV39H1, PLAAT4, CNDP2,
NID1, FKBP11, COL14A1, PAPSS2, AOX1, CYP1B1, TMEM176B, DMXL2, IFITM3, SLC3A1, NOP2, APOD, RPS4Y1, NFIB, HOPX, VPS28, LAMB1, PTCH1, C7, GC, LPL, NAA15, NPR2

Down-regulated or lower (240):
CD27, CEMIP, GNA11, ID1, SIDT1, IER5, REEP5, PRKACB, AKR1B10, CD164, EPCAM, ZDHHC4, BEX4, CKB, NDUFB5, S100A7, CRISP3, LBH, PPP1R15A, MAP3K5, AKR1C1, CLGN, PRG2, HP, NINJ1,
CD59, SULF1, RAD23B, NREP, GOLT1B, UBE2M, DEFA4, CDH2, SH3BGR, STATH, MEF2C, LRRN3, AK1, NAMPT, USP14, RUBCNL, DNAJB9, ICA1, DNAJC12, KLHL24, SKAP2, P4HA1, INHBA, ALOX5, CASP10,
ORC4, RASGRP1, ERMP1, CD52, HACD1, NEBL, BCL2A1, GGH, APOBEC3B, HSPB1, FOXN3, MICAL2, MMP12, MMP3, MARCKS, SPTSSA, TAGLN2, NKX3-1, DUOX2, AFP, GPI, ALCAM, GCA, CYCS, TAL1,
DCTD, MMP1, PTP4A1, GSTO1, AKR1C2, LTB, CKS2, SORBS2, ADD3, TMEM14B, NR4A1, MB, TNFAIP3, SAR1B, CHMP1B, GBE1, DUSP1, CCDC85B, DNAJC6, FYB1, ABHD2, S100A9, FAM162A, STC1, RAB27A,
HMGN4, WASHC3, ABHD17A, TFDP2, RGS10, CCN2, AKT3, BPI, ALDH5A1, KRCC1, CD55, RIPOR2, VEGFC, DHCR24, CLEC2B, TPD52L1, GPX2, EPHX1, DHCR7, SERPINA3, KYNU, SCAND1, LTF, CHMP5, ZNF274,
PRMT1, SREBF1, NR4A3, SH3TC1, ZNF91, RGCC, GALNT12, ATF3, YPEL5, RND3, WFDC2, TUFT1, DSP, SVIL, MAD2L1, PIK3C3, TDO2, IRF6, TLK2, ATP6V1D, PIGP, EVI2A, ERBB4, OXR1, KLF2,
CLDN8, PTGS2, STAR, PHYH, SLC2A10, PCP4, CDC42EP3, RTL8C, ACYP2, CLDN7, WSB2, CEBPG, LYN, GNG7, UCHL1, OXTR, NR4A2, ZNF331, AKR1C3, NR1H2, TBC1D4, B4GALT6, CDH3, IL2RG, NR1D2,
AAMDC, TMEM59, NQO1, SAT1, FCHSD2, CXCL8, LXN, NDFIP1, CD300A, ARPC5, ZNF586, MSRB2, HACD3, CHPT1, CD48, CEACAM8, CDKN1A, ATP6V0E1, CHAC1, BRIP1, BNIP3L, PPM1D, MAGEH1, SYK, ZIC1,
RRAGD, BCL11A, ACOX2, SGK1, JUNB, TBC1D9, DKK1, AMPD3, LCN2, BNIP3, MAP7, LY96, CEBPB, CORO1A, ZBTB10, ENSA, PDP1, CTSS, SLC35A3, RHOB, EAPP, SIK1, HDAC9, MAT2B, TLE5,
DLK1, POLD4, RBM7, CCDC28A, UBE2S, TSPAN1, GNG4, TMEM50B, DCK, HMOX1, SLC15A2, DSG2, ARF4, SH3GLB2, IDH2
